CPC008 MCF7 24H-ncgc00182361-01-10.0
Homo sapiens, Enrichr library LINCS L1000 Chem Pert

Set type: genes differentially expressed after treatment with a drug or compound
Resource: https://clue.io/

Up-regulated or higher (119):
BNC2, SLC22A1, AKR1B1, NOC2L, AHNAK, AVEN, C11ORF48, RFPL2, PROS1, CAPN10, MLNR, ATP11B, FAM153A, RIMS2, CASKIN2, GNL3LP1, SLC3A2, EDA2R, USP14, NRP2, PROM1, PCCB, CYP2W1, ANXA2P1, SIKE1,
PMM2, IL17RC, CD40, RPAP1, ALDOB, LYRM1, HSPA13, UBOX5, RAC2, ERGIC3, SSTR3, CDHR1, LAMC3, BHLHE40, INAVA, CPD, RREB1, ABCA1, DEXI, TADA3, CCL5, FOXC2, SYT1, CRBN, HEBP1,
FDFT1, GSDME, HTR5A, MAU2, NPEPL1, ARHGEF3, SOX11, PKLR, CACFD1, RFX1, CD81, RPL18, FAM149B1, AMZ2, PPP1R14B, KAZALD1, CAPRIN1, MBNL2, ACTG1, SLC38A7, SMC1A, APEH, GAS2, SYNGR3, REEP4,
ARF6, CEP76, CDV3, MAP2K7, PRPF18, SH3BP5, PTK2B, ITGA5, KCND3, CYLD, LOC100170939, HNRNPA3, DDX18, RPA1, B3GALT1, ERLIN1, ATP5F1C, NALF1, KCNK7, HLF, ERAP1, CAPZA2, NQO2, ERBB3, LOC389906,
CACNA1I, LDB3, APBB2, EP300, MYO1F, ADRA1A, CLN3, HLTF, EHMT1, CREB1, PIGH, METTL4, ARHGAP25, ANKRD12, PPWD1, IL16, B9D2, TMEM258, PLXNA1

Down-regulated or lower (79):
DUSP7, ACKR4, COPS8, DNAJA2, CTNNA1, TRAPPC6A, ANKRD13C-DT, ASMT, CCDC81, ALDH6A1, ARHGAP35, NPY, COCH, GREM1, FZD9, DBP, GRTP1, PRMT8, GNAI3, CASP10, ERG28, CDKN2A, YRDC, DPT, NAP1L1,
ISL1, AGL, GNG3, KCND2, EEF1D, PAGR1, ARMH3, DUSP14, FLNA, PATJ, ZNHIT2, CAPNS1, CLPTM1, ATIC, ALDH3B1, ATP6AP2, DHRS12, CENPN, ABCC6, MLLT11, KIR2DS2, BTF3, DOCK9, CAPN9, LHX1,
WIPF2, APLNR, CYB5R4, FBRS, BBLN, CPSF7, BTBD3, CPA2, AKR1C1, ASS1, NET1, CLDN3, KCNJ5, DPY19L1, ATG12, APOE, RAB31, CALCRL, APOOL, B4GALT3, ANAPC5, CLDN18, CDS2, ALG8, SYNE2,
GPR161, CCKBR, POU3F2, BABAM2
